Gene set: CPC006 WSUDLCL2 6H-BRD-K57080016-80.0
Species: Homo sapiens
Database: Enrichr library LINCS L1000 Chem Pert
Set type: genes differentially expressed after treatment with a drug or compound
Resource: https://clue.io/

Up-regulated or higher (60):
AAK1, ADD3, ADGRE5, AIF1, ANGEL2, APRT, ARHGAP26, ATP6V0C, C5, CASKIN2, CIAPIN1, CINP, CNOT6, DKFZP434A062, DNTTIP2, EDA2R, EIF4B, ENTREP3, FEN1, FGFR4, FPGS, FXYD7, GRIK1, HUS1, IKBKB,
ITCH, KCND3, KYAT3, MTCL1, PLP1, PLS3, PLSCR1, PLSCR2, PLSCR4, PLXDC1, PLXNA1, POP5, PPP1R14B, PRR5, PTMA, RNASEH2A, SBSPON, SIKE1, SLC29A1, SLC30A10, SPINK2, SPN, STX1A, TCF20, TRIM13,
USP22, WASHC3, ZNF787, ZNF79, ZNF814, ZNF816, ZNF862, ZNHIT3, ZNHIT6, ZXDC

Down-regulated or lower (71):
CBFA2T2, CDK16, BCR, ARMC9, WSB1, ANO10, KCNK5, LOC644450, APEH, EHD2, CENPS, IL13RA1, FAM149B1, ARHGAP22, GPD2, SATB1, KLK13, HDAC6, ADCY2, EIF4A1, ADCK2, FAM184A, ALDH3B1, HNRNPH2, CLDN18,
AHNAK, KLHL35, BRF2, RRP1B, COPZ2, ARHGAP25, EIF4E2, ZNF132, FAM153A, NNAT, SESN1, CTRB2, ARHGAP19, PSMC6, IPO7, OGDH, PRB1, CA4, MTDH, DPF2, RETREG2, PIK3C3, ALOX5AP, CCNB1, TRAPPC13,
NOL3, AFM, ATXN7L1, AKAP1, CPOX, DPY19L2P2, HOXA11, GUF1, RASGRF1, CACNB1, ARHGAP35, KIF5C, EEF1D, ERG28, FGA, C6orf62, BMP3, COPS8, CDK10, BRD3OS, GM2A
